Organism: Homo sapiens
Source: Enrichr library L1000 Kinase and GPCR Perturbations
Set type: genes differentially expressed after knockdown, knockout, mutation or overexpression of the named gene
Resource: https://clue.io/

Up-regulated or higher (300):
ABCB4, ABCC2, ABO, ACIN1, ADAMTS13, ADTRP, AKAP3, AMELY, ANGPT1, AP2B1, AREL1, ARF6, ARFGEF2, ARHGAP1, ARHGDIA, ARL15, ARNT, ATOH1, ATP5ME, AZGP1P1, BICDL1, BRCA1, BRF1, C1orf116, C2CD2,
CABP5, CBX4, CCDC106, CCN3, CCR6, CDC40, CEMP1, CEP170B, CFAP70, CIRBP, CLDN11, CLEC16A, CNOT3, COBLL1, COMMD9, COQ3, COQ7, CST6, CSTF2, CXCL9, DCTN4, DEFB126, DGCR11, DGKI, DHODH,
DHX38, DHX9, DLX4, DLX6, DNAH9, DOP1A, DPF3, DSE, DUSP7, EIF2B3, EIF2D, ELL, ELOVL6, ELSPBP1, ERH, EXOG, EXOSC2, EYA3, F11, FAN1, FETUB, FGF20, FGF22, FHL5, FJX1,
FLNB, FOXD2, FOXP3, FOXRED2, FRMD8, GAD2, GAL, GAPDH, GEMIN4, GEMIN7, GGA2, GIT2, GOLGA8A, GPR6, GPT, GRIK1, GSTM2, GTF2F1, GUCY2F, HCN4, HIVEP1, HMGCS1, HNF1A, HOXC4, HOXD13,
HPSE2, HRH2, HTR7, HTT, IGF2BP3, IL1RN, INPP5B, IRX4, ITPR2, ITSN1, JADE3, KANSL2, KAT8, KATNIP, KCNC3, KCND3, KCNJ13, KCNJ14, KCNQ2, KCTD20, KIR2DL2, KIR3DX1, KLHL1, KLHL18, KRT33B,
KRT36, KRT75, KSR1, LETM1, LIMK1, LOC100131510, LOC100287483, LOC100507009, LOC100507619, LOC441204, LOC80054, LYPLA2, LYZL6, MANBA, MAP1A, MAPK4, MARCHF5, MARK3, MATN1, MBOAT7, MCM3AP, MECOM, MED6, MEP1B, MIP,
MLLT10, MMP16, MRPL19, MTERF1, MTREX, MYO16, MYO5A, NAALADL1, NACA, NDST4, NDUFAF5, NDUFS6, NFIX, NGB, NKX6-1, NOCT, NOP14-AS1, NSD1, NUDT9, OCLM, ODAD2, OR10C1, OR10H1, OR5I1, P2RX3,
PABPC3, PAPSS1, PARP3, PAX3, PCCB, PCDH7, PCDHA2, PCID2, PCYT1B, PEX16, PHAF1, PIAS1, PIEZO1, PJA1, PLA2G2D, PLA2G2E, PLA2G3, PLCB1, PLPPR4, PNO1, PNPLA3, PPME1, PPP2R2B, PPY2P, PRDM16,
PRDM5, PRKAG2, PRKN, PRORP, PSG7, PSMA3, PSMB10, PTGER3, PTPRG, PXN, RAB2A, RAB3GAP2, RAB7A, RBM23, REG1CP, RGS12, RNPS1, ROS1, RPL10, RPL13, RREB1, RTEL1, RTF1, S1PR5, SACK1E,
SCAND2P, SCFD1, SCGB1A1, SDK2, SERPINB8, SGPL1, SIM2, SLC22A7, SLC26A1, SLC61A1, SLC9A7, SLIT3, SMAD5-AS1, SNED1, SSTR1, SSX1, ST3GAL5, ST8SIA2, STIMATE, STIP1, SULT1C2, SYNJ2, TAAR5, TAF7L, TAP2,
TAS2R14, TBC1D19, TFG, THUMPD1, TMEM183A, TMEM259, TMEM40, TMPO, TNFRSF11B, TNFRSF25, TNFRSF9, TNNI3K, TNS1, TOMM20, TOMM34, TRAF3IP3, TRAPPC9, TRIM15, TRMU, TRPM3, TSEN2, TTR, TUBA8, TUBGCP2, TYRO3,
UBC, UBE2A, UBTD1, ULBP1, UPK1A, USP22, USP33, VAPA, VPS16, VRK3, WDR77, WNT1, WNT16, XCL1, ZMYM4, ZNF174, ZNF205, ZNF263, ZNF324, ZNF35, ZNF668, ZNF710, ZNHIT1, ZSCAN2, ZZZ3

Down-regulated or lower (300):
XCR1, ABHD18, DIAPH2-AS1, RPS15A, DCAF16, MLL4, KHNYN, POLL, SGSM2, MDFI, ACTB, ZSWIM8, TPSG1, CUL4B, GPR176, CTSK, AHI1, ACSL6, GLI1, SUPT3H, AHCYL1, ZBTB43, PLCD1, FKRP, GABRG3,
GABARAPL3, NR1I3, ZNF442, WAC, DHRS12, FLJ20712, MYF5, BUB1, BBS10, RNFT1, MVP, BRD7P3, DRG2, DRD3, REPS2, MGC2752, NBN, IFIT1, LHX5, PLPP3, MAPK1IP1L, USO1, USP39, ACYP1, SON,
TSBP1, PTTG2, VPS28, ST6GALNAC2, LFNG, TAF2, SPATS2L, GLI3, SUPT5H, ADGRG6, DEPP1, PEX1, FCAR, ZNF345, TBX3, ATP2A1, RGSL1, H2BC4, BCL6, FICD, FIP1L1, MTMR7, GARNL3, TBX6, H4C6,
TMT1A, RAX, TRAPPC6A, TRAPPC2L, NABP1, SLC18A1, APOBEC3F, EIF5, HSPA1L, SLC6A2, POLR2C, PPP6R1, BRDT, VSIG10, DNAH7, RAP2C, PSMB6, TUBD1, ZNF329, ELOA2, SREK1IP1, CSTF2T, SIRAL2, TTN, GPR135,
ABCG2, KRT37, CCDC86, NECTIN3, TRIM48, RIOK3, ARHGEF12, MYL12B, SKA1, MOSPD3, ZFC3H1, CXCR3, TMCO6, KIAA1661, MIA2, GYG1, CD3G, CTRB2, PDLIM4, CENPQ, LBX1, PIN4, GPER1, RASAL1, MATR3,
DCUN1D4, DYRK1B, GFOD1, CSTF1, BTD, TRAPPC3, HMGN2, SIGLEC9, FNDC4, CLEC4E, DSN1, H2BC13, PSMA2, RSU1, PCP4, CNDP2, SHCBP1L, BTF3P11, NDUFB7, BCS1L, CYP20A1, ZNF696, EFCAB14, RGS11, TNIP1,
TAF11, IFT81, MORF4L2, PDAP1, NT5M, CLEC1B, MSH4, ACADVL, ZNF606, WFDC2, EIPR1, MDM2, H4C7, SNTB2, SNHG20, YME1L1, F2RL1, TCL6, DSPP, PRKCSH, ZNF41, NEBL, SLC43A1, LAMTOR2, NUP50,
GATAD1, FSCN2, KLHDC10, HSD17B14, RPL32, PRDM13, KCNH1, C6orf62, ANKRD1, GCM2, LRIF1, PDCD5, ZCWPW1, ENOPH1, GRIN2D, PRKY, HSD11B2, MED27, FOXD3, TECPR2, CDC42EP2, PPT1, ARHGAP33, SPO11, CCAR2,
CRK, EIF2B5, SIGLEC15, C2CD5, MFAP1, JPH2, RPS13, ACAP2, PCDHB12, EXOC6B, GRN, ADGRG3, CNOT2, WSCD2, SELENBP1, PLEKHF2, BLZF1, ST8SIA3, TOP3A, UTY, BORCS8, FDFT1, TRIM14, E2F8, ACTR1B,
IL23A, PUS7, JAK3, IL5, WASHC5, IQCC, DIS3, FAM66D, CCDC15, RRN3P1, ADAMTSL2, CCDC25, FUBP3, BHMT2, SLFN12, FOXC2, CENPO, RPS27, COL19A1, FAM168A, ADAMTS7, CALU, RNF17, SPATA6L, PRPS1L1,
ZNF76, POLR2I, DNAJC8, UBXN4, ARHGEF28, RPS28, GPR183, ZNF202, ZNHIT3, DNAJC13, FLJ11710, LLPH, KIF1C, ITGB4, WASHC3, BMP8B, ANKS1B, ASB4, NUP88, TMCO1, H4C5, CPSF1, IFNA1, PTPN1, GLP2R,
APBB1, CDKN2C, NCALD, ZNF813, POLD2, S100A13, CERT1, SYNPO2L, NDUFB2, OR12D2, PPP1R12B, SMPDL3B, LIPE, GLRA1, TNFAIP2, RAVER2, FBXO9, CDK10, BCL2A1, VCX2, AURKB, NFKB1, IK, TAS2R9, ZNF184

Gene set: MAP3K8 knockdown 96h HT29
